# Down-regulated Genes In HdhQ111 CD1 Mice (Middle Age Window) GSE88920

Organism: Homo sapiens
Source: Enrichr library HDSigDB Human 2021
Set type: gene signatures collected for Huntington's disease research
Resource: https://www.hdinhd.org/

Genes (16):
- KRT25 (keratin 25)
- SEC14L3 (SEC14 like lipid binding 3)
- GPX6 (glutathione peroxidase 6)
- TMPRSS6 (transmembrane serine protease 6)
- IFI27L2 (interferon alpha inducible protein 27 like 2)
- PLK5 (polo like kinase 5 (inactive))
- IL17RC (interleukin 17 receptor C)
- PIPOX (pipecolic acid and sarcosine oxidase)
- KRT9 (keratin 9)
- CYP2A13 (cytochrome P450 family 2 subfamily A member 13)
- IFI27L1 (interferon alpha inducible protein 27 like 1)
- PTPRVP (protein tyrosine phosphatase receptor type V, pseudogene)
- CYP2A7 (cytochrome P450 family 2 subfamily A member 7)
- DDIT4L (DNA damage inducible transcript 4 like)
- IFI27 (interferon alpha inducible protein 27)
- CYP2A6 (cytochrome P450 family 2 subfamily A member 6)

Study: GSE88920
